LJP006 MDAMB231 3H-dasatinib-1.11
Homo sapiens, Enrichr library LINCS L1000 Chem Pert

Set type: genes differentially expressed after treatment with a drug or compound
Resource: https://clue.io/

Up-regulated or higher (45):
ABCC5, ABL1, ACTA2, ARID4B, CDC42BPA, CDKN1A, CEMIP, CRIP1, CSNK1E, DDIT4, DUSP4, ESR1, GAS1, GRIA2, HBB, HERPUD1, IGFBP2, IGFBP5, KCNE4, KCNMA1, LDLR, LRRFIP1, MAOB, MFAP5, MKNK2,
MTSS1, NFIL3, NR4A2, RALGDS, RBPJ, RGS2, SCGB2A1, SCNN1A, SERPINE2, SIK1, SLC39A8, SLC47A1, SPRED2, ST3GAL5, ST6GALNAC2, TCIM, TENT5A, TESC, TSC22D3, TSPAN13

Down-regulated or lower (43):
CXCR4, TFAP2B, HES1, ANXA3, RAB32, IGL, ADD3, HOXA10, MYC, SOX9, CCN1, CTSG, FABP4, ADRB2, JAG1, CITED2, FHL1, MS4A3, H2BC12, LTF, CAV1, CDC42, GUCY1A1, H1-2, H2BC8,
EFEMP1, KLK5, RNASE3, JUN, CFD, CD36, GADD45B, PEX11A, EDN1, H2BC5, FOSL1, H2BC12L, CHIC2, EPHA3, SELENOP, H2AC6, TFPI, GADD45A
